# Melanomas Pre Mapki Treatment GSE75313 2

Organism: Mus musculus
Source: Enrichr library RNAseq Automatic GEO Signatures Mouse
Set type: genes differentially expressed between conditions of a GEO RNA-seq study

Up-regulated or higher (250):
Acvr1b, Klhl30, Tnfaip3, Ccl6, Gnptg, Tmem150a, Amer2, Creg1, Gpr137b, Stxbp3, Epas1, H3c14, Ccl9, C1ra, Tha1, Lilra6, Gm28438, Ccl4, Slc31a2, Wnt10b, Hbb-bs, Fuca1, Cpeb2, C5ar1, Cacnb1,
Picalm, Ctla2a, Retnlg, Mylip, Hba-a1, Lmod1, Tcta, Ctsd, Ifnar2, Tnip2, Thnsl2, Tmem38b, Spatc1, Clec4e, Pygl, Ccl8, Dennd2b, Atp6v0d1, Steap4, Pim1, Sh2b2, Larp6, AC149090.1, Btg2, Chrdl1,
Soat2, Lactb, Cfap100, Rab44, Hbb-bt, Snx32, Clec4d, Pltp, Ctsb, Fam174a, Gas6, Ap3s1, Lilrb4b, Rasl11a, Dmxl2, Aopep, Bpgm, Ccdc80, Gpr176, Cxcl5, Gdf15, Pfkfb3, Saa3, Hif3a, Pcdhb5,
Thbs2, Slc2a3, Grina, Calca, Mrgpra2b, Cyth1, Atp6v1f, Os9, Fbln5, Naga, Skap2, Arpc3, Cul9, Pcdhb9, Slc38a12, Ssu2, Nfkbid, Pink1, Tnip1, Hba-a2, Tgoln1, Dnaja4, Cd300lg, Fbln7, Lilrb4a,
Hmox1, Crhr2, Cxcr1, Ttc28, Ctsa, Colgalt2, Fcrlb, Dram1, Cd14, Hexa, Kdm7a, Lrg1, Tagln, Alox5ap, Serpina3n, Meox1, Arsg, Man2b2, Tmem9b, Nnmt, Fzd1, Xbp1, Rrad, Fgf7, Slc43a2,
Itgb5, Nedd4l, Pcdhb10, Pcdhb11, Creb3l1, Gpcpd1, Thbs3, Fam219a, Thra, Klhl31, Col12a1, Tmem87b, Angptl4, Sema6b, Fbxl5, Ist1, Ccrl2, Igfbp7, Col10a1, Rbpjl, S1pr1, Il17ra, Entpd4b, Entpd3, Ogn,
Pcdhb6, Zdbf2, Mkrn1, Il10rb, Arg2, Map3k8, Thbs1, Atp6v0b, Emb, Dcxr, Adam8, Syt11, Tnn, Birc3, Tnfsf14, S100a1, Hdc, Foxo3, Rab11b, Mmp11, Myh11, Anpep, Lmbrd1, Mmp8, Zfp36,
Cstdc4, Dpt, Sema5b, C3, F13a1, Mymx, Sycp2, Gpr146, Slfn4, Mxd1, Myl9, Mchr1, Adamts5, Rasgef1a, Dusp3, Col1a1, Mmp14, Dpep2, Ptpn1, Rgs3, Stfa2l1, Cpt1a, Ccn5, Tgfb1, Mylk,
Rnd1, Porcn, Wfdc17, Antxr1, Pgap6, Mpc1, Matn4, Cndp2, Mcl1, Neu1, Pcdhb7, Tarm1, Trp53inp2, Rab20, Gla, Rufy4, Bcl3, Ctla2b, Pde4b, Pitpnc1, Il4ra, Klf6, Pld3, Ampd3, Usp53,
Wdfy1, Clcn4, Csf3r, Mafb, Emilin2, Abca1, Cxcr2, Stk17b, P2rx4, Gadd45b, Nol3, Rsph10b, Foxd4, Pmp22, Ly6g, Dhrs9, Pbxip1, Ppbp, Kctd1, Draxin, Cmip, Pdlim4, Gdpd2, Fxyd1, Pla2g15

Down-regulated or lower (250):
Abtb3, Adsl, Ahcy, Alg8, Ankle1, Anln, Anp32e, Arhgap11a, Asf1b, Aspm, Atad2, Rad54l, Aunip, Aurka, Aurkb, Bard1, BC030867, BC055324, Birc5, Bora, Brca1, Brip1, Bub1, Bub1b, Casp3,
Ccna2, Ccnb1, Ccnb2, Ccnf, Cdc20, Cdc25b, Cdc25c, Cdc45, Cdc6, Cdca2, Cdca3, Cdca5, Cdca7, Cdca7l, Cdca8, Cdk1, Cdkn3, Cdt1, Cenpa, Cenpe, Cenpf, Cenph, Cenpi, Cenpk, Cenpn,
Cenpp, Cenpq, Cenps, Cenpu, Cep55, Chaf1a, Chaf1b, Chek1, Chtf18, Cip2a, Ckap2, Ckap2l, Cks1b, Cks2, Clspn, Dbf4, Ddx11, Ddx39a, Depdc1a, Depdc1b, Dhfr, Diaph3, Dlgap5, Dnmt1, Dscc1,
Dtl, E2f7, E2f8, Ect2, Efcab11, Eme1, Ercc6l, Eri2, Ermp1, Esco2, Espl1, Exo1, Fads2, Fam111a, Fanca, Fancd2, Fanci, Fbxo5, Fen1, Fignl1, Foxm1, Gmnn, H2ax, H2az1, Haspin,
Hat1, Hells, Hirip3, HIST1H2AP, Hmgb2, Hmmr, Hnrnpa1, Incenp, Iqgap3, Itga6, Jpt2, Kif11, Kif14, Kif15, Kif18a, Kif18b, Kif20a, Kif20b, Kif22, Kif23, Kif24, Kif2c, Kif4, Kifc1, Kifc5b,
Knstrn, Kntc1, Kpna2, Lbr, Lig1, Lmnb1, Lmnb2, Lrr1, Mad2l1, Mastl, Mcm10, Mcm2, Mcm3, Mcm4, Mcm5, Mcm6, Mcm7, Mdc1, Melk, Mis18bp1, Mki67, Mms22l, Mns1, Mtfr2, Mthfd1,
Mxd3, Mybl2, Nasp, Ncapd2, Ncapd3, Ncapg, Ncaph, Ndc80, Nde1, Neil3, Nek2, Nptx1, Nuf2, Nup107, Nup37, Nup85, Nusap1, Osbpl6, Parpbp, Pbk, Pclaf, Phf6, Pif1, Pimreg, Plk1,
Plk4, Pmf1, Pola1, Pold1, Pold2, Pole, Pole2, Polq, Ppil1, Prc1, Prr11, Psat1, Psip1, Racgap1, Rad18, Rad21, Rad51ap1, Rad54b, Recql4, Rfc3, Rfc4, Rfc5, Rfwd3, Rpa1, Rrm1,
Rtel1, Sack1d, Sapcd2, Selenoh, Sgo1, Sgo2a, Shcbp1, Shmt1, Shmt2, Ska1, Ska3, Slc7a5, Smc1a, Smc2, Smc4, Spag5, Spc24, Spc25, Spdl1, Spry1, Stil, Stmn1, Suv39h1, Tacc3, Tenm4,
Ticrr, Tk1, Tmpo, Top2a, Topbp1, Tpx2, Traip, Trim59, Trip13, Troap, Ttk, Tuba1b, Tubb4b, Ube2c, Uhrf1, Ung, Usp1, Vars1, Blm, Wdhd1, Wdr90, Rad51, Zfand4, Zfp367, Zwilch

Study: GSE75313
